Gene list: mexiletine-2324
Species: Homo sapiens
Database: Harmonizome dataset CMAP Signatures of Differentially Expressed Genes for Small Molecules
Set type: small molecule perturbation
Association: gene-small molecule associations by differential expression of gene following small molecule perturbation
Measurement: gene expression by microarray

Increased expression (100):
- TM4SF5 (transmembrane 4 L six family member 5)
- CAV2 (caveolin 2)
- UPK3A (uroplakin 3A)
- TBC1D2 (TBC1 domain family member 2)
- THBS4 (thrombospondin 4)
- PER1 (period circadian regulator 1)
- RHBDD3 (rhomboid domain containing 3)
- NOX1 (NADPH oxidase 1)
- RASL11B (RAS like family 11 member B)
- TMCC2 (transmembrane and coiled-coil domain family 2)
- ADORA1 (adenosine A1 receptor)
- WNT3 (Wnt family member 3)
- GSTCD (glutathione S-transferase C-terminal domain containing)
- PRB1 (proline rich protein BstNI subfamily 1)
- DLGAP4 (DLG associated protein 4)
- LDLR (low density lipoprotein receptor)
- TNFRSF4 (TNF receptor superfamily member 4)
- FGF6 (fibroblast growth factor 6)
- LAT2 (linker for activation of T cells family member 2)
- LENEP (lens epithelial protein)
- GPATCH4 (G-patch domain containing 4 (gene/pseudogene))
- DGCR5 (DiGeorge syndrome critical region gene 5)
- SOS2 (SOS Ras/Rho guanine nucleotide exchange factor 2)
- APC (APC regulator of Wnt signaling pathway)
- TBL2 (transducin beta like 2)
- SEC14L5 (SEC14 like lipid binding 5)
- ADAM22 (ADAM metallopeptidase domain 22)
- FBLN1 (fibulin 1)
- TRIM14 (tripartite motif containing 14)
- CD82 (CD82 molecule)
- CAMK2B (calcium/calmodulin dependent protein kinase II beta)
- BORCS6 (BLOC-1 related complex subunit 6)
- STAC (SH3 and cysteine rich domain)
- CDC42BPA (CDC42 binding protein kinase alpha)
- HOXC5 (homeobox C5)
- ZNF423 (zinc finger protein 423)
- SPAG8 (sperm associated antigen 8)
- FANCA (FA complementation group A)
- TRMT9B (tRNA methyltransferase 9B (putative))
- LHX2 (LIM homeobox 2)
- GAB1 (GRB2 associated binding protein 1)
- MAOB (monoamine oxidase B)
- FGR (FGR proto-oncogene, Src family tyrosine kinase)
- CTRL (chymotrypsin like)
- TECPR2 (tectonin beta-propeller repeat containing 2)
- SLC24A1 (solute carrier family 24 member 1)
- RNF126P1 (ring finger protein 126 pseudogene 1)
- IL9R (interleukin 9 receptor)
- WIPI2 (WD repeat domain, phosphoinositide interacting 2)
- ZBTB43 (zinc finger and BTB domain containing 43)
- MGAT3 (beta-1,4-mannosyl-glycoprotein 4-beta-N-acetylglucosaminyltransferase)
- CPA4 (carboxypeptidase A4)
- CLCN7 (Cl-/H+ antiporter 7)
- RUNDC3A (RUN domain containing 3A)
- FCMR (Fc mu receptor)
- CDC25C (cell division cycle 25C)
- PCDH1 (protocadherin 1)
- MRPS18C (mitochondrial ribosomal protein S18C)
- VIPR1 (vasoactive intestinal peptide receptor 1)
- MTRF1L (mitochondrial translation release factor 1 like)
- STS (steroid sulfatase)
- SBNO2 (strawberry notch homolog 2)
- KCNAB1 (potassium voltage-gated channel subfamily A regulatory beta subunit 1)
- MED25 (mediator complex subunit 25)
- GYPB (glycophorin B (MNS blood group))
- DYM (dymeclin)
- KREMEN2 (kringle containing transmembrane protein 2)
- ALDOB (aldolase, fructose-bisphosphate B)
- TUBBP5 (tubulin beta pseudogene 5)
- SLC7A8 (solute carrier family 7 member 8)
- NAA80 (N-alpha-acetyltransferase 80, NatH catalytic subunit)
- PLA2G6 (phospholipase A2 group VI)
- FRMD1 (FERM domain containing 1)
- FAM110D (family with sequence similarity 110 member D)
- SC5D (sterol-C5-desaturase)
- CD58 (CD58 molecule)
- JAM3 (junctional adhesion molecule 3)
- SORCS3 (sortilin related VPS10 domain containing receptor 3)
- CFLAR (CASP8 and FADD like apoptosis regulator)
- GLT8D2 (glycosyltransferase 8 domain containing 2)
- VIPR2 (vasoactive intestinal peptide receptor 2)
- CD300A (CD300a molecule)
- TRIM29 (tripartite motif containing 29)
- LOXL3 (lysyl oxidase like 3)
- SNCAIP (synuclein alpha interacting protein)
- BAZ2A (bromodomain adjacent to zinc finger domain 2A)
- CR1 (complement C3b/C4b receptor 1 (Knops blood group))
- SLC10A1 (solute carrier family 10 member 1)
- FRAS1 (Fraser extracellular matrix complex subunit 1)
- PSD3 (pleckstrin and Sec7 domain containing 3)
- DCN (decorin)
- TNFRSF14 (TNF receptor superfamily member 14)
- MOB3B (MOB kinase activator 3B)
- SARM1 (sterile alpha and TIR motif containing 1)
- SCRG1 (stimulator of chondrogenesis 1)
- PRPH2 (peripherin 2)
- SGCE (sarcoglycan epsilon)
- KANK1 (KN motif and ankyrin repeat domains 1)
- SLC7A9 (solute carrier family 7 member 9)
- THRB (thyroid hormone receptor beta)

Decreased expression (99):
- ABCC4 (ATP binding cassette subfamily C member 4 (PEL blood group))
- ACBD4 (acyl-CoA binding domain containing 4)
- ANKFY1 (ankyrin repeat and FYVE domain containing 1)
- B3GALT4 (beta-1,3-galactosyltransferase 4)
- B4GALNT1 (beta-1,4-N-acetyl-galactosaminyltransferase 1)
- BAG4 (BAG cochaperone 4)
- BCL11B (BCL11 transcription factor B)
- BCORL1 (BCL6 corepressor like 1)
- C5AR2 (complement C5a receptor 2)
- CACNA2D2 (calcium voltage-gated channel auxiliary subunit alpha2delta 2)
- CAMK1 (calcium/calmodulin dependent protein kinase I)
- CASZ1 (castor zinc finger 1)
- CCDC85C (coiled-coil domain containing 85C)
- CCNK (cyclin K)
- CCZ1B (CCZ1B vacuolar protein trafficking and biogenesis associated)
- CD83 (CD83 molecule)
- CDC42EP1 (CDC42 effector protein 1)
- CNGB3 (cyclic nucleotide gated channel subunit beta 3)
- CNKSR1 (connector enhancer of kinase suppressor of Ras 1)
- CNNM1 (cyclin and CBS domain divalent metal cation transport mediator 1)
- CPPED1 (calcineurin like phosphoesterase domain containing 1)
- DEFA4 (defensin alpha 4)
- DNMT3A (DNA methyltransferase 3 alpha)
- DOC2A (double C2 domain alpha)
- DOCK4 (dedicator of cytokinesis 4)
- EEF2KMT (eukaryotic elongation factor 2 lysine methyltransferase)
- ELOVL4 (ELOVL fatty acid elongase 4)
- ERN2 (endoplasmic reticulum to nucleus signaling 2)
- FAABTP (fatty acid amide binding transmembrane protein)
- FKBP10 (FKBP prolyl isomerase 10)
- FKBP5 (FKBP prolyl isomerase 5)
- FLT4 (fms related receptor tyrosine kinase 4)
- FOXI1 (forkhead box I1)
- GFI1 (growth factor independent 1 transcriptional repressor)
- GNA14 (G protein subunit alpha 14)
- GNG4 (G protein subunit gamma 4)
- GNG7 (G protein subunit gamma 7)
- GPATCH2L (G-patch domain containing 2 like)
- GTF2A1 (general transcription factor IIA subunit 1)
- H3C2 (H3 clustered histone 2)
- HDAC11 (histone deacetylase 11)
- HDAC5 (histone deacetylase 5)
- HNRNPA3P1 (heterogeneous nuclear ribonucleoprotein A3 pseudogene 1)
- HSD17B14 (hydroxysteroid 17-beta dehydrogenase 14)
- IPO8 (importin 8)
- ITPKC (inositol-trisphosphate 3-kinase C)
- KCNK5 (potassium two pore domain channel subfamily K member 5)
- KCNMB4 (potassium calcium-activated channel subfamily M regulatory beta subunit 4)
- KCNN1 (potassium calcium-activated channel subfamily N member 1)
- KCNN2 (potassium calcium-activated channel subfamily N member 2)
- KEL (Kell metallo-endopeptidase (Kell blood group))
- KIFAP3 (kinesin associated protein 3)
- KLHL21 (kelch like family member 21)
- LIME1 (Lck interacting transmembrane adaptor 1)
- MC1R (melanocortin 1 receptor)
- MCC (MCC regulator of Wnt signaling pathway)
- MED15 (mediator complex subunit 15)
- MRPL52 (mitochondrial ribosomal protein L52)
- NKAPD1 (NKAP domain containing 1)
- NOCT (nocturnin)
- NYNRIN (NYN domain and retroviral integrase containing)
- PCOTH (prostate and testis expressed opposite C1QTNF9B and MIPEP)
- PDP1 (pyruvate dehydrogenase phosphatase catalytic subunit 1)
- PIM2 (Pim-2 proto-oncogene, serine/threonine kinase)
- PLEKHG6 (pleckstrin homology and RhoGEF domain containing G6)
- PMEL (premelanosome protein)
- PRELID3A (PRELI domain containing 3A)
- PRODH (proline dehydrogenase 1)
- RAB3D (RAB3D, member RAS oncogene family)
- ROM1 (retinal outer segment membrane protein 1)
- SCGB2A2 (secretoglobin family 2A member 2)
- SDC3 (syndecan 3)
- SETD1A (SET domain containing 1A, histone lysine methyltransferase)
- SH2B3 (SH2B adaptor protein 3)
- SLC16A6 (solute carrier family 16 member 6)
- SLCO2A1 (solute carrier organic anion transporter family member 2A1)
- SLIT2 (slit guidance ligand 2)
- SLN (sarcolipin)
- SMIM14 (small integral membrane protein 14)
- SPACA9 (sperm acrosome associated 9)
- SPINK5 (serine peptidase inhibitor Kazal type 5)
- TBC1D17 (TBC1 domain family member 17)
- TLR2 (toll like receptor 2)
- TM6SF1 (transmembrane 6 superfamily member 1)
- TMC7 (transmembrane channel like 7)
- TMEM39B (transmembrane protein 39B)
- TOM1 (target of myb1 membrane trafficking protein)
- TRIM21 (tripartite motif containing 21)
- TSPYL2 (TSPY like 2)
- TUBG2 (tubulin gamma 2)
- UBQLN4 (ubiquilin 4)
- VLDLR (very low density lipoprotein receptor)
- ZFHX2 (zinc finger homeobox 2)
- ZNF250 (zinc finger protein 250)
- ZNF34 (zinc finger protein 34)
- ZNF350 (zinc finger protein 350)
- ZNF468 (zinc finger protein 468)
- ZNF606 (zinc finger protein 606)
- ZNF668 (zinc finger protein 668)
